Important Genes Tooth Bulk GSE142199 1
Mus musculus, Enrichr library RNAseq Automatic GEO Signatures Mouse

Study: GSE142199
Set type: genes differentially expressed between conditions of a GEO RNA-seq study

Up-regulated or higher (250):
1700029F12Rik 2610524H06Rik 4930526A20Rik 4933407L21Rik Abca6 Acot6 Adam5 Ahsa2 Aim2 Akirin1-ps Akr1b8 Aldh3b3 Ankrd23 Anxa9 Ap4s1 Aph1c Arg2 Asb3 Atp6v1g1 Bbs10 BC035947 BC051142 Bckdhb C8g Casr
Catip Ccl27al Cd164l2 Cd200 Cd8a Cdk5 Cdk5rap1 Cebpzos Chadl Chrac1 Clec12a Clec7a Clxn Clybl Cmc4 Col11a2 Col22a1 Csn2 Cthrc1 Cxcl1 Cyb561a3 Dcst2 Ddb2 Ddi1 Dera
Dgki Dhx57 Dixdc1 Dlx6 Dnah10 Dnah7c Dnali1 Doc2g Dph3 Drc1 Rho Ebag9 Efcab5 Elavl3 Eno3 Enpp4 Esrrb Fam184a Fars2 Fat3 Fbxl13 Fmn2 Fnd3c2 Frey1 Fuz
Gal3st2b Gapdh-ps16 Gcnt1 Gm10645 Gm11331 Gm12275 Gm12749 Gm13039 Gm14021 Gm14445 Gm14853 Gm15071 Gm15152 Gm15667 Gm16177 Gm16216 Gm16332 Gm16477 Gm17068 Gm18163 Gm18306 Gm18343 GM20721 Gm20878 Gm2178
Gm21854 GM21886 Gm2623 Gm29228 Gm29394 Gm3052 Gm42957 Gm44524 Gm4994 Gm5475 Gm5525 Gm6341 Gm6921 Gm6981 Gm7707 Gm7902 Gnat1 Gpcpd1 Gpr4 Grm4 Gstk1 H4c17 Hibch Hnf1a Hoga1
Hrc Hsd17b14 Hsf2bp Hsf5 Ibsp Iftap Il4i1 Il9r Iqcc Isoc2a Itga2b Katnb1 Kctd18 Kiss1r Klhdc1 Kmt5c Lmo3 Lrrn4 Lrmda Mamdc2 Mblac2 Med28 Mocs1 Morn1 Mpp7
Mrpl54 Mthfsl Mtrf1 Muc3a Myrf Myzap Nadsyn1 Nat8f4 Nat9 Nkpd1 Nlrc5 Nme9 Nrbf2 Nsun6 Nsun7 Nthl1 Nudt19 P2ry2 P4ha2 Panx3 Paox Pcdha5 Pcdhb10 Pcdhb15 Pcdhb22
Pcdhgb4 Pcgf1 Pglyrp1 Phxr4 Pi15 Ppm1e Ppp1r36dn Ppp3cc Pram1 Proca1 Prodh2 Prss48 Psenen-ps Psg25 Rad52 Ranbp17 Rasl10a Rgs6 Rhbdl2 Ribc1 Rnf215 Rnf222 RP24-201K16.2 Rpgr Rps19-ps4
Rras2 Scnm1 Sdcbp2 Serpinb9b Sertm2 Setmar Sh2d4a Slc25a2 Slitrk6 Smim17 Smpd3 Soat2 Sox15 Sox21 Spag16 Spef1l Spice1 Spire2 Spr-ps1 Sptbn4 Sry Stra6 Svop Syt15 Tango2
Tex11 Tfb1m Timp4 Tmem132d Tmem191 Tmem268 Trdmt1 Trim71 Trim72 Ttc21b Ttll3 Ube2frt Usp26 Usp35 Vmn1r-ps73 Wars2 Whr1 Yipf2 Ypel1 Zbtb8b Zdhhc24 Zfp108 Zfp454 Zfp772 Zswim5

Down-regulated or lower (250):
1810010H24Rik, 2210017I01Rik, 2410004B18Rik, 9330161L09Rik, Abi3bp, AC139131.1, Acly, Adgrg2, Adrm1b, Ahcyl, Akap14, Alas1, Alms1-ps1, Alox5, Als2, Amh, Amph, Appbp2, Arf6, Artn, Aunip, B020004C17Rik, Bach2, Bcl2, Bcl6b,
Bdnf, Blmh, Bloc1s5, Camk4, Ccdc13, Ccdc24, Ccdc78, Ccdc85b, Ccnd2, Cdca4, Cebpa, Chchd4, Chrna2, Cisd3, Clint1, Clspn, Cntnap4, Commd10, Coro1c, Coro6, Csmd2, Csta1, Cstf2, Ddx21, Dnaaf8,
Dnajc25, Dpp8, Drc2, Drgx, Dusp2, E2f8, Efcab9, Efhd1, Egfl8, Eif4enif1, Eln, Emilin2, Enc1, Etf1, Fancd2os, Fbln5, Fbln7, Fbxo28, Fbxo45, Fbxo48, Fgf15, Fgf16, Fgf2, Fgl1, Ftl1-ps1,
Fut8, Gabrb3, Galnt4, Gbp3, Gemin7, Ggn, Glce, Gm10406, GM10849, Gm11953, Gm12033, Gm12168, Gm12253, Gm12424, Gm12715, Gm12783, Gm13117, Gm13303, Gm13864, Gm14326, Gm14421, Gm14425, Gm15538, Gm15878, Gm17546,
Gm1980, Gm20532, Gm28036, Gm3488, Gm6210, Gm6311, Gm6501, Gm7418, Gnmt, Gopc, Gphn, Gpr160, Gpr84, H2ac22, H3c14, Haspin, Hba-a2, Hmgcs1, Hmgn2-ps, Homez, Hoxa7, Hspa12a, Iars2, Iba57, Idh3a,
Ift70a2, Il1rl1, Ints11, Ints14, Itgal, Kcmf1, Kcna2, Kcng1, Kif2c, Klhl23, Kras, Ldlr, Lenep, Leprotl1, Lgi3, Lonrf3, Lrrc2, Lrrc74b, Lrtm3, Ltbp1, LTO1, Lzic, Map3k15, Mapk11, Me2,
Melk, Mical1, Mims2, Mpv17l2, Mrgprf, Mroh2a, Mrps30, Msrb3, Mx2, Mycn, Myh2, Ncoa7, Nes, Nfyc, Nkx6-1, Nkx6-2, Nolc1, Nudt1, Nup98, Olfm1, Oprm1, Or10aa1, P2ry12, Padi2, Pakap,
Pard6b, Parva, Pcdh12, Pde10a, Pi16, Pianp, Pkd2l2, Plcxd3, Podn, Pp2d1, Ppp2r1b, Prkar2a, Prkd3, Prl2c3, Prokr1, Prr11, Psat1, Ptger2, Ptger3, Qrsl1, Rab23, Rab33b, Rfwd3, Rgsl1, RP23-108H19.3,
Rpl15-ps2, Rrm2, Samsn1, Scg3, Sertad3, Slc25a51, Slc35g2, Slc5a4b, Slc7a5, Lat2, Smim12, Smim3, Smlr1, Socs5, Spag17, Spns3, Spry4, Sstr1, Stmn3, Supt7l, Tada2b, Taf5, Tafa2, Tbx4, Thsd4,
Tifab, Tmem121b, Tmem158, Tmem17, Tmem240, Tmem254, Tmem52b, Tpsg1, Tpx2, Trim16, Tsnax, Ube2d-ps, Uprt, Wdr74, Wnt3, Xpot, Zbtb2, Zdhhc3, Zfp1009, Zfp142, Zfp354a, Zfp365, Zfp367, Zfp664, Zfp764
